Organism: Mus musculus
Source: Enrichr library Gene Perturbations from GEO
Set type: genes differentially expressed after knockdown, knockout, mutation or overexpression of the named gene
Resource: http://www.ncbi.nlm.nih.gov/geo/

Up-regulated or higher (149):
- Gm2237 (predicted gene 2237)
- Mycl (Mycl proto-oncogene, bHLH transcription factor)
- Tmem278 (transmembrane protein 278)
- Ces1f (carboxylesterase 1F)
- Snhg5 (small nucleolar RNA host gene 5)
- GMCL1L
- Acaca (acetyl-Coenzyme A carboxylase alpha)
- Slc40a1 (solute carrier family 40 (iron-regulated transporter), member 1)
- Cbx7 (chromobox 7)
- Per2 (period circadian clock 2)
- Ncam2 (neural cell adhesion molecule 2)
- Zim1 (zinc finger, imprinted 1)
- Atosa (atos homolog A)
- Acot4 (acyl-CoA thioesterase 4)
- Slc7a9 (solute carrier family 7 (cationic amino acid transporter, y+ system), member 9)
- Eepd1 (endonuclease/exonuclease/phosphatase family domain containing 1)
- 9330132A10Rik (RIKEN cDNA 9330132A10 gene)
- Alox15 (arachidonate 15-lipoxygenase)
- Zbtb11os1 (zinc finger and BTB domain containing 11, opposite strand 1)
- Pla2g2d (phospholipase A2, group IID)
- Sdr39u1 (short chain dehydrogenase/reductase family 39U, member 1)
- Gsta4 (glutathione S-transferase, alpha 4)
- Gpx3 (glutathione peroxidase 3)
- Nrg4 (neuregulin 4)
- Ccl21f (C-C motif chemokine ligand 21F)
- Sctr (secretin receptor)
- Inmt (indolethylamine N-methyltransferase)
- Cuzd1 (CUB and zona pellucida-like domains 1)
- Acsbg1 (acyl-CoA synthetase bubblegum family member 1)
- Calml4 (calmodulin-like 4)
- Btc (betacellulin, epidermal growth factor family member)
- Nrbp2 (nuclear receptor binding protein 2)
- Mcpt4 (mast cell protease 4)
- Ces1d (carboxylesterase 1D)
- Morn4 (MORN repeat containing 4)
- Avpr1a (arginine vasopressin receptor 1A)
- Bbox1 (gamma-butyrobetaine hydroxylase 1)
- Adrb3 (adrenergic receptor, beta 3)
- Cpa3 (carboxypeptidase A3, mast cell)
- Arrdc3 (arrestin domain containing 3)
- C2 (complement C2)
- Zfand4 (zinc finger, AN1-type domain 4)
- Nat8l (N-acetyltransferase 8-like)
- Mrgprb1 (MAS-related GPR, member B1)
- Pth1r (parathyroid hormone 1 receptor)
- Vnn1 (vanin 1)
- Gm10644 (predicted gene 10644)
- Fam13a (family with sequence similarity 13, member A)
- Ffar4 (free fatty acid receptor 4)
- Negr1 (neuronal growth regulator 1)
- Tef (thyrotroph embryonic factor)
- Gstt1 (glutathione S-transferase, theta 1)
- Ddah2 (DDAH family member 2, ADMA independent)
- Firre (functional intergenic repeating RNA element)
- Elmod1 (ELMO/CED-12 domain containing 1)
- Elovl7 (ELOVL fatty acid elongase 7)
- Slc5a6 (solute carrier family 5 (sodium-dependent vitamin transporter), member 6)
- Pck1 (phosphoenolpyruvate carboxykinase 1, cytosolic)
- Rcan2 (regulator of calcineurin 2)
- Nnat (neuronatin)
- Lvrn (laeverin)
- Adig (adipogenin)
- Sfxn1 (sideroflexin 1)
- Ptgfr (prostaglandin F receptor)
- Mindy4 (MINDY lysine 48 deubiquitinase 4)
- Ptch2 (patched 2)
- Acsm3 (acyl-CoA synthetase medium-chain family member 3)
- Tpmt (thiopurine methyltransferase)
- Mrgprg (MAS-related GPR, member G)
- Gm20809 (predicted gene, 20809)
- Dbp (D site albumin promoter binding protein)
- Bckdhb (branched chain ketoacid dehydrogenase E1, beta polypeptide)
- Klhl2 (kelch-like 2, Mayven)
- Hsd17b8 (hydroxysteroid 17-beta dehydrogenase 8)
- Jade3 (jade family PHD finger 3)
- Tpsab1 (tryptase alpha/beta 1)
- Tfpi (tissue factor pathway inhibitor)
- Bbs10 (Bardet-Biedl syndrome 10)
- Gstt2 (glutathione S-transferase, theta 2)
- Thbd (thrombomodulin)
- Tpsb2 (tryptase beta 2)
- Vnn3 (vanin 3)
- 2010016I18Rik (RIKEN cDNA 2010016I18 gene)
- Pwwp3a (PWWP domain containing 3A, DNA repair factor)
- Acsm5 (acyl-CoA synthetase medium-chain family member 5)
- Abcg5 (ATP binding cassette subfamily G member 5)
- Acacb (acetyl-Coenzyme A carboxylase beta)
- Klrg1 (killer cell lectin-like receptor subfamily G, member 1)
- Npy1r (neuropeptide Y receptor Y1)
- B3galt2 (UDP-Gal:betaGlcNAc beta 1,3-galactosyltransferase, polypeptide 2)
- Chdh (choline dehydrogenase)
- Chst1 (carbohydrate sulfotransferase 1)
- Sox7 (SRY (sex determining region Y)-box 7)
- St6galnac5 (ST6 (alpha-N-acetyl-neuraminyl-2,3-beta-galactosyl-1,3)-N-acetylgalactosaminide alpha-2,6-sialyltransferase 5)
- Slc25a42 (solute carrier family 25, member 42)
- Rhbdl1 (rhomboid like 1)
- Ankef1 (ankyrin repeat and EF-hand domain containing 1)
- Fez1 (fasciculation and elongation protein zeta 1)
- Ppil6 (peptidylprolyl isomerase (cyclophilin)-like 6)
- Zbtb16 (zinc finger and BTB domain containing 16)
- Cytl1 (cytokine-like 1)
- Angpt1 (angiopoietin 1)
- Thrsp (thyroid hormone responsive)
- Igk-V1 (immunoglobulin kappa chain variable 1 (V1))
- Gm8580 (predicted gene 8580)
- Scara5 (scavenger receptor class A, member 5)
- Slc43a1 (solute carrier family 43, member 1)
- Cfd (complement factor D)
- Hmgcs2 (3-hydroxy-3-methylglutaryl-Coenzyme A synthase 2)
- Hcar1 (hydrocarboxylic acid receptor 1)
- Mpzl2 (myelin protein zero-like 2)
- Chrdl1 (chordin-like 1)
- Gulp1 (GULP, engulfment adaptor PTB domain containing 1)
- Gm20854 (predicted gene, 20854)
- Agt (angiotensinogen)
- Lgals12 (lectin, galactose binding, soluble 12)
- Tceal1 (transcription elongation factor A (SII)-like 1)
- Garre1 (granule associated Rac and RHOG effector 1)
- Nap1l3 (nucleosome assembly protein 1-like 3)
- Mir145a (microRNA 145a)
- Sik2 (salt inducible kinase 2)
- Slc15a2 (solute carrier family 15 (H+/peptide transporter), member 2)
- Echdc2 (enoyl Coenzyme A hydratase domain containing 2)
- Itm2a (integral membrane protein 2A)
- Snhg11 (small nucleolar RNA host gene 11)
- Pde1a (phosphodiesterase 1A, calmodulin-dependent)
- Ripk4 (receptor-interacting serine-threonine kinase 4)
- Eci3 (enoyl-Coenzyme A delta isomerase 3)
- Igkv1-117 (immunoglobulin kappa variable 1-117)
- Fgf10 (fibroblast growth factor 10)
- Rasd1 (RAS, dexamethasone-induced 1)
- Dcdc2a (doublecortin domain containing 2a)
- Nt5e (5' nucleotidase, ecto)
- Mogat1 (monoacylglycerol O-acyltransferase 1)
- Slc44a3 (solute carrier family 44, member 3)
- Per3 (period circadian clock 3)
- Syde2 (synapse defective 1, Rho GTPase, homolog 2 (C. elegans))
- Nnt (nicotinamide nucleotide transhydrogenase)
- Fv1 (Friend virus susceptibility 1)
- Slc2a3 (solute carrier family 2 (facilitated glucose transporter), member 3)
- Mirlet7f-1 (microRNA let7f-1)
- Cyp27a1 (cytochrome P450, family 27, subfamily a, polypeptide 1)
- Glt8d2 (glycosyltransferase 8 domain containing 2)
- Adgrg2 (adhesion G protein-coupled receptor G2)
- Nme3 (NME/NM23 nucleoside diphosphate kinase 3)
- Gm3636 (predicted gene 3636)
- Orm3 (orosomucoid 3)
- Bmp5 (bone morphogenetic protein 5)
- Oscp1 (organic solute carrier partner 1)

Down-regulated or lower (451):
5031439G07Rik, 9330159F19Rik, AB124611, Acer3, Acoxl, Acta1, Acta2, Adam12, Adam8, Adamts1, Adcy7, Adgre1, Adss1, AF251705, Ahnak, Aim2, Aldh18a1, Alox5ap, Anpep, Ap1s3, Apbb1ip, Aph1c, Apobec1, Arhgap11a, Arhgap25,
Arhgap30, Arhgdib, Arl11, Asf1b, Atf3, Atp1a3, Atp6v0d2, Atp6v1b2, Atp8b4, Aurkb, B430212C06Rik, B4galt5, B4galt6, BC028528, Bcl2a1c, Bgn, Bin2, Blnk, Bmal1, Brca1, Bst1, Btk, Bub1, Bub1b, C3ar1,
C5ar1, C5ar2, C6, Capg, Card11, Casp4, Ccl2, Ccl3, Ccl7, Ccl8, Ccl9, Ccn1, Ccn5, Ccna2, Ccnf, Ccr2, Ccr5, Cd180, Cd2, Cd200r1l, Cd200r4, Cd22, Cd226, Cd300a, Cd300lb,
Cd300ld, Cd44, Cd48, Cd52, Cd53, Cd68, Cd72, Cd84, Cdca5, Cdca8, Cdk1, Cdk18, Cdk6, Cdkl4, Cdkn1a, Cdsn, Cela1, Cenpe, Cenpi, Cenpq, Cerk, Cers6, Cilp, Cip2a, Ckap2,
Ckap2l, Clec12a, Clec4a2, Clec4a3, Clec4b1, Clec4d, Clec7a, Cnr2, Col12a1, Col6a3, Col8a1, Coro1a, Cotl1, Csf2ra, Csf2rb2, Ctsh, Ctsk, Ctss, Cx3cr1, Cxcl13, Cxcr4, Cyba, Cybb, Cybrd1, Cytip,
Cyth4, D17H6S56E-5, Dcstamp, Ddah1, Ddias, Dhrs9, Dlgap5, Dna2, Dnajc6, Dnmt3a, Dock2, Dok2, Dpep2, Duoxa1, Dusp15, Ear1, Ear10, Ear12, Eda2r, Efhd2, Efr3b, Egr2, Emp3, Enpp1, Evi2a,
Evl, F10, F2r, F7, Fam111a, Fat1, Fblim1, Fbn1, Fcer1g, Fcgr1, Fcgr4, Fcrl2, Fermt3, Fgd4, Fgf13, Fhdc1, Fignl1, Flnc, Flt3, Fmn1, Fn1, Fos, Fxyd5, Fyb1, Gadd45b,
Galnt7, Galnt9, Gas2l3, Gdf3, Gla, Gm5150, Gm5424, Gpnmb, Gpr50, Gpr65, Gprin3, Gsap, Gusb, Gys2, H1f1, H1f5, H2-DMb2, H2bc23, H3c10, H3c15, Hck, Hdac9, Hephl1, Hfe, Hk3,
Hmmr, Hmox1, Hpgds, Hspb7, Htr2b, Ifi30, Igfals, Igkv1-135, Igkv4-59, Igkv4-80, Igkv9-120, Igsf6, Il10ra, Il13ra2, Il1rn, Il7r, Incenp, Iqgap1, Irf5, Irf8, Itga4, Itgam, Itgax, Itgb2, Kcnab2,
Kcnj2, Kcnn4, Kif11, Kif22, Kif2c, Knstrn, Krr1, Krt14, Krt79, Lair1, Laptm5, Lcp2, Ldlr, Lgals3, Lgmn, Lilrb4a, Lilrb4b, Lipa, Lipf, LOC100038947, LOC100048884, Lonrf3, Lpxn, Lrrc25, Lum,
Ly86, Ly9, Mal2, Map4k1, Mcoln2, Mcub, Melk, Mical2, Milr1, Mis18bp1, Mki67, Mmp12, Mmp19, Mmp3, Mogat2, Mpeg1, Mrc2, Ms4a4c, Ms4a6c, Ms4a6d, Msr1, Mstn, Mt2, Mtarc1, Mup2,
Myo1e, Myo1f, Myo1g, Myof, Nab2, Naip2, Naip5, Ncan, Nceh1, Ncf1, Ncf2, Ncf4, Nckap1l, Ndnf, Nfam1, Niban2, Nlrp10, Nostrin, Nox4, Ear2, Tec, Nrros, Nuf2, Olfml3, Orm2,
Otop1, Otulinl, P2ry10b, P2ry6, Pabir2, Palld, Pcdh19, Pclaf, Pde7b, Pfkfb4, Pik3ap1, Pik3r5, Pilra, Pira2, Pirb, Pla2g7, Plaur, Pld3, Plek, Plekho1, Plekho2, Plk1, Plppr4, Plxnb2, Plxnc1,
Plxnd1, Ppfibp2, Prkcb, Ptchd4, Ptpn22, Ptprc, Ptpre, Ptprj, Pvalb, Rab7b, Rab8b, Rac2, Racgap1, Raet1a, Rel, Renbp, Rgs1, Rgs18, Rgs2, Rhox4e, Rassf4, Ripk3, Rnase2a, Rnf128, Rrad,
S100a4, S100a8, Saa3, Sash3, Sdc1, Sdc3, Sdc4, Selplg, Sema4d, Septin9, Serpina3b, Serpina3m, Serpinb6b, Serpinb9b, Serpine1, Sgo2a, Spp1, Sh2d1b1, Sh3bgrl2, Sh3bgrl3, Sh3bp2, Sh3pxd2b, Shcbp1, Shtn1, Ska3,
Slamf7, Slamf8, Slamf9, Slc11a1, Slc15a3, Slc25a13, Slc37a2, Slc38a1, Slc39a8, Slc41a2, Slc5a7, Lat2, Slc9a7, Slfn2, Slfn8, Smc2, Sms, Soat1, Sorl1, Spag5, Spc25, Spi1, St14, St8sia4, Stambpl1,
Stap1, Stmn1, Svep1, Sycp3, Syk, Tbxas1, Tcirg1, Tfpi2, Tfr2, Tifab, Timp1, Tk1, Tlr1, Tlr13, Tlr6, Tlr8, Tm4sf19, Tmem144, Tmem176a, Tmem267, Tnc, Tnfaip2, Tnfrsf10b, Tnfrsf11a, Tnfrsf12a,
Tnfrsf1b, Tnfrsf21, Tnfrsf23, Tnip3, Lcp1, Tpcn2, Tpd52, Tpx2, Traf5, Tubb2a, Tubb6, Tyrobp, Ubash3b, Ubd, Ugt3a2, Uhrf1, Unc79, Vav1, Vav3, Vcan, Vsig8, Wdfy4, Wfdc17, Wfdc21, Xylt1,
Zranb3

Gene list: Ahnak KO mouse GSE37218 sample 2511
Study: GSE37218
